Organism: Homo sapiens
Source: Harmonizome dataset CMAP Signatures of Differentially Expressed Genes for Small Molecules
Set type: small molecule perturbation
Association: gene-small molecule associations by differential expression of gene following small molecule perturbation
Measurement: gene expression by microarray

Increased expression (97):
CAV3, NPY4R, CTSS, TMEM63A, PLCB1, TFR2, ZNF235, CYP2A7, SDHB, AIM2, ORAI3, CAPN10, DNMT3A, SLIT3, SULT4A1, BICDL1, RUNX1, ELAVL4, EGR1, PIK3IP1, ADAMTS13, SLC45A2, ERC2-IT1, MYOZ3, ZZEF1,
PSMB9, UBR2, TBX5, RAD23B, COL14A1, ACAN, TP63, KRT32, ANGPTL2, SLC5A2, CSDC2, FBXW10B, ADGRB2, SLCO1A2, RIF1, TTLL3, HLA-DOA, GRK5, EXOSC2, MMP11, MAP2K5, SNRNP200, SLC24A1, MYL11, ACSBG2,
NFKBIB, STUM, TSPAN2, MAP2K7, AIF1, DNPH1, CAPZB, STAG3, RFX2, IL15, CYTH3, SLC7A7, SOX2, CYP2C18, ADAMTS5, YY2, RBM12B-AS1, NCLN, APPBP2, ABCG1, TBL1Y, CAT, BTN2A3P, ITGA7, MS4A6A,
H2AC15, PATJ, HOXD1, RAG1, ZHX3, NPIPB15, VDR, PLXNB1, CST2, VPS50, NME5, STRN, SEMA5A, SGCD, MYCNOS, CHRNA2, LEPR, TNFRSF10C, DYRK1A, GPR6, PML, CHST4

Decreased expression (99):
ADGRE2, ADGRL2, ALPK3, ANP32A-IT1, ARHGEF26, ATAD5, BDKRB1, BGLAP, C8orf44, CA11, CACNA2D2, CACNG4, CBX8, CCDC121, CCDC85C, CD101, CD68, CDK6, CHKB, CLTCL1, CLUHP3, COPG2IT1, CRY2, CSGALNACT1, DAPK3,
DEAF1, DEF6, DGCR11, DRC4, DSCAM, DUSP9, ENOX1, ERO1B, EXOSC1, FBRS, FBXL7, FOXC1, GAL3ST4, GARRE1, GDAP1, GJC1, GNG7, GNL3LP1, GPR3, HDAC9, HSD17B2, IKZF5, IL22, KCNB1, LEFTY1,
LIMD2, LIME1, LOC100127972, LOC157562, MACF1, MCC, MEFV, MMP3, MRNIP, MRPL41, MXD3, NACA2, NEK11, NHEJ1, NT5C, ODF2, OSGIN1, PADI1, PCBP4, PCDH17, PCOLCE, PGP, PLEKHB1, PODXL2, RHPN1-AS1,
ROM1, SH2D4A, SLC2A8, SMO, SMPD2, SPTBN2, TAF4B, TAOK1, TM6SF1, TMEM183A, TNS4, UNC93B1, USB1, USP20, USP27X, VGF, VN1R1, WDR25, WFDC2, WT1-AS, ZFHX2, ZFHX3, ZNF112, ZNF74

Set: nitrofurantoin-3674
